Organism: Homo sapiens
Source: Harmonizome dataset NIBR DRUG-seq U2OS MoA Box Gene Expression Profiles
Set type: drug perturbation
Association: gene-drug perturbation associations by differential expression of gene following drug perturbation
Measurement: gene expression by RNA-seq

Increased expression (2):
HRH3, RPS11

Decreased expression (19):
BRD3, LANCL2, RALA, RGS10, LCTL, RRM1, RAB11FIP5, SGF29, KIAA2013, SOWAHC, UBXN4, RBPMS2, THRA, TPT1, CALD1, CRLF3, PARP12, AKT2, ZFP41

Gene list: CC-00-ZO24_0.01uM
Dose=0.01uM, Picotamide, Prostanoid TP Antagonists targeting TBXA2R (Novartis, 4814)
Link: https://pubchem.ncbi.nlm.nih.gov/compound/4814
